Organism: Homo sapiens
Source: Harmonizome dataset CM4AI KOLF21J CRISPRi Gene Perturbation Atlas
Set type: gene perturbation
Association: gene-gene perturbation associations by differential expression of gene A following perturbation of gene B
Measurement: gene expression by RNA-seq

Increased expression (253):
OR8D4 MECP2 WEE2 TSSK4 TPBGL CCDC116 TMPRSS11E LURAP1L HTR6 CDH5 ROBO4 CST9L TBX20 PTTG2 FAM43B C4orf17 VIT PCDHB11 PCDHB12 ARL5C CCIN PCDHA3 GABRB2 RAB41 RLBP1
NPPB ASPDH ASB5 PCDH8 GNAT1 SPNS2 LGI1 DLL4 GNRHR BFSP2 GALR2 CLEC14A RAC2 POSTN FAM221B CYP2E1 NANOS3 ADIPOQ UPB1 CABS1 PAX5 FETUB XCL1 SSTR5 NUGGC
C11orf87 SLC22A6 TEKTL1 ELOVL3 SRGN SPRR2A PKD2L1 MLN TMPRSS4 ADRB1 MYEOV TTR MYL10 GAPT TCERG1L SPI1 H4C12 GLYATL1B CBLL2 FNDC11 CGB3 TTLL13 SQOR IRAG2 GBP4
ROPN1L ST6GALNAC1 FAM228A HTR3B CCR9 PIWIL1 PLEKHD1 IFNL1 KLRF1 LOC124901872 MYH15 NHLRC4 SCRT2 CYP3A4 UROC1 SBSN CNTFR F5 OR7D2 OSTN CCDC42 DLK1 NPIPB8 GPR85 PLEK2
ABHD15 IL1R2 PCK1 SCN10A AMH PLA1A HOPX FAM227A TIPE2 DHH NUTM2A NUTM2B NUTM2F PRAP1 EGR3 NNMT C4BPA RNF148 LY96 CIB4 ZC3H11D SAMD7 MSLN DRD2 SUN3
SPATA3 CABP7 NPPA TNR LRRC46 KCNK4 MRLN RGS11 TCEA3 CLEC7A HS3ST6 TBC1D28 PTGDR FZD1 GOLGA6A CAMK2B LCN9 HSF4 SYNE3 NOG HIGD1C ZC2HC1B PGR WFDC11 FAM81B
SH2D1B SLC25A34 CYSRT1 KCNA1 DRC1 KRTAP4-9 RIIAD1 OTOL1 TLDC2 OR52N2 EIF4E1B SLC36A3 RDH16 MRGPRX3 ZC3H11B CTSF TMEM215 ANGPTL6 POF1B SLX1A SLCO1C1 HTR4 PSMA8 DLX2 ASCL5
CA5A DAW1 SMC4 RBM44 GREP1 NUP50 PIRT SPECC1 TMUB1 PRICKLE2 EEFSEC NOP53 IBTK KRTCAP3 CCDC150 NR6A1 ATR NCOA5 BAZ2B REXO4 RNF103 IL1RAP IL34 GAD2 FRYL
DNHD1 UNC13C ACP4 DLD PNPLA8 ZNF263 PLCB4 SEMA3E CAND1 ZNF32 SEC24D CAB39 DUS3L ZNF346 DNAAF9 UPK3BL1 CTTNBP2 BDH1 GTPBP2 POFUT1 ZCCHC4 NAP1L5 FGF12 GABARAPL2 NOTCH3
SLC9A1 STK11IP GUCY2C TNC DNAI2 BCL2L1 ANKRD13B SLC37A3 SKA3 AGAP9 NRBP2 MMS22L MTHFD1 PCYOX1 LRRC8B HECW2 NPIPA6 VN1R1 LANCL3 HEPHL1 TRPM2 ALOX15B PRSS22 CHCT1 JKAMP
HSD17B14 SLC26A5 NANOGP8

Decreased expression (146):
SCIN ZXDB KIAA1143 PDE6A IL12A TCF21 CSPG4 FCN3 AGTR1 ZNF365 LOC124904542 IZUMO4 MAP1LC3C REEP1 SLC28A1 HORMAD2 TPH1 CNDP1 AFP CSNK2A3 MS4A12 CD164L2 PSTPIP1 AZU1 CNN3
MYCN FAM181B BIN2 CFAP99 CBX8 S100B FGFBP2 MATCAP2 ILRUN OPRM1 TSPAN16 NECTIN4 SLCO2B1 C6orf118 FLACC1 GOLGA6L7 DGCR6 EDAR KCNF1 CD53 WNT4 MLANA PTCH2 LASP1 FCGBP
ONECUT2 NSMCE4A LRP3 ARV1 LHPP TXNDC9 LDAH INPP5A UNC119 MGST3 CLK1 ITGA4 HEATR5A SLC8A2 DNAJC4 MRS2 SHARPIN ACTG2 VAT1L CPQ SNX17 TMEM205 PITPNM1 CPNE1 ATG5
MRAS SLC22A1 WFDC13 CHAF1B SLBP NETO1 ST8SIA3 MYDGF NACA GPRASP2 DYM CD1D PLB1 IL32 KCTD20 HSP90AB1 DCPS CCM2 ZNF554 RGS16 PCNP FGFR1 KLK8 PELP1 SERF1A
USP1 ZNF791 C10orf67 SSUH2 TMEM214 TBP ZNF335 BEND7 CLTC ENDOV CIAO2A TRIM6 CDK18 MEOX2 CLPSL1 TRAF7 PHOSPHO2 IFT43 HAUS7 MYH11 CST6 DNAJB7 TRPV6 HRH3 RXFP1
PSKH1 SLC1A5 PHB2 CHST10 PPP2CB DLG5 GOLPH3 RPS23 RBM18 VCPKMT BEX2 KDM3A ORAI3 SAXO2 ACLY SENP6 SYTL5 EXOC2 SMIM7 NEK1 CREG1

Gene set: SP9
